Organism: Mus musculus
Source: Enrichr library HDSigDB Mouse 2021
Set type: gene signatures collected for Huntington's disease research
Resource: https://www.hdinhd.org/

Genes (49):
- Kcnj6 (potassium inwardly-rectifying channel, subfamily J, member 6)
- Ano1 (anoctamin 1, calcium activated chloride channel)
- Kcng1 (potassium voltage-gated channel, subfamily G, member 1)
- Naalad2 (N-acetylated alpha-linked acidic dipeptidase 2)
- Zic4 (zinc finger protein of the cerebellum 4)
- Col5a2 (collagen, type V, alpha 2)
- Cmtm8 (CKLF-like MARVEL transmembrane domain containing 8)
- Arhgap15 (Rho GTPase activating protein 15)
- Spocd1 (SPOC domain containing 1)
- Ctsh (cathepsin H)
- Trmt9b (tRNA methyltransferase 9B)
- Pld5 (phospholipase D family member 5)
- Hs3st2 (heparan sulfate (glucosamine) 3-O-sulfotransferase 2)
- Gfra2 (glial cell line derived neurotrophic factor family receptor alpha 2)
- Zic3 (zinc finger protein of the cerebellum 3)
- Angpt1 (angiopoietin 1)
- Cdca7 (cell division cycle associated 7)
- Egfl6 (EGF-like-domain, multiple 6)
- Zic5 (zinc finger protein of the cerebellum 5)
- Ndst4 (N-deacetylase/N-sulfotransferase (heparin glucosaminyl) 4)
- Dnah11 (dynein, axonemal, heavy chain 11)
- Grm8 (glutamate receptor, metabotropic 8)
- Chrdl2 (chordin-like 2)
- Ptpn3 (protein tyrosine phosphatase, non-receptor type 3)
- Frem2 (Fras1 related extracellular matrix protein 2)
- Scn5a (sodium channel, voltage-gated, type V, alpha)
- Prdm12 (PR domain containing 12)
- Parpbp (PARP1 binding protein)
- Clic5 (chloride intracellular channel 5)
- Hpse (heparanase)
- Hfm1 (helicase for meiosis 1)
- Gpc3 (glypican 3)
- Zar1l (zygote arrest 1-like)
- Tafa1 (TAFA chemokine like family member 1)
- Wfikkn2 (WAP, follistatin/kazal, immunoglobulin, kunitz and netrin domain containing 2)
- Dgkg (diacylglycerol kinase, gamma)
- Stpg2 (sperm tail PG rich repeat containing 2)
- Zic2 (zinc finger protein of the cerebellum 2)
- Adra2b (adrenergic receptor, alpha 2b)
- Prdm16 (PR domain containing 16)
- Ankrd34b (ankyrin repeat domain 34B)
- Gpr26 (G protein-coupled receptor 26)
- Tfpi2 (tissue factor pathway inhibitor 2)
- Sall3 (spalt like transcription factor 3)
- Sostdc1 (sclerostin domain containing 1)
- Zic1 (zinc finger protein of the cerebellum 1)
- Trpc4 (transient receptor potential cation channel, subfamily C, member 4)
- Egr4 (early growth response 4)
- Slc24a4 (solute carrier family 24 (sodium/potassium/calcium exchanger), member 4)

Gene set: Markers Of Septal Nuclei In Basal Forebrain PMID22996553
Study: PMID:22996553
